Organism: Homo sapiens
Source: Harmonizome dataset Tahoe Therapeutics Tahoe 100M Perturbation Atlas
Set type: drug perturbation
Association: gene-drug perturbation associations by differential expression of gene following drug perturbation
Measurement: gene expression by RNA-seq

Increased expression (100):
- NDRG1 (N-myc downstream regulated 1)
- ROBO1 (roundabout guidance receptor 1)
- ELL2 (elongation factor for RNA polymerase II 2)
- ITGB1 (integrin subunit beta 1)
- RERE (arginine-glutamic acid dipeptide repeats)
- INHBA (inhibin subunit beta A)
- PABPC1 (poly(A) binding protein cytoplasmic 1)
- SEMA3A (semaphorin 3A)
- PIK3C2A (phosphatidylinositol-4-phosphate 3-kinase catalytic subunit type 2 alpha)
- NOP58 (NOP58 ribonucleoprotein)
- SLC6A6 (solute carrier family 6 member 6)
- TNFAIP2 (TNF alpha induced protein 2)
- WDR45B (WD repeat domain 45B)
- FGFR1 (fibroblast growth factor receptor 1)
- EIF5B (eukaryotic translation initiation factor 5B)
- CD109 (CD109 molecule)
- SDK1 (sidekick cell adhesion molecule 1)
- VGF (VGF nerve growth factor inducible)
- SIPA1L3 (signal induced proliferation associated 1 like 3)
- NAV2 (neuron navigator 2)
- LIMA1 (LIM domain and actin binding 1)
- MACF1 (microtubule actin crosslinking factor 1)
- RAB7A (RAB7A, member RAS oncogene family)
- UGCG (UDP-glucose ceramide glucosyltransferase)
- PLCB1 (phospholipase C beta 1)
- KMT2C (lysine methyltransferase 2C)
- RORA (RAR related orphan receptor A)
- FNDC3B (fibronectin type III domain containing 3B)
- PARD3 (par-3 family cell polarity regulator)
- GARS1 (glycyl-tRNA synthetase 1)
- TFG (trafficking from ER to golgi regulator)
- SAMD4A (sterile alpha motif domain containing 4A)
- IGF2 (insulin like growth factor 2)
- CD44 (CD44 molecule (IN blood group))
- TBL1XR1 (TBL1X/Y related 1)
- MATR3 (matrin 3)
- WAC (WW domain containing adaptor with coiled-coil)
- USP3 (ubiquitin specific peptidase 3)
- PCBP2 (poly(rC) binding protein 2)
- NUP58 (nucleoporin 58)
- TBC1D22A (TBC1 domain family member 22A)
- KANSL1 (KAT8 regulatory NSL complex subunit 1)
- TRIO (trio Rho guanine nucleotide exchange factor)
- RBPJ (recombination signal binding protein for immunoglobulin kappa J region)
- RLF (RLF zinc finger)
- KDM3A (lysine demethylase 3A)
- PNISR (PNN interacting serine and arginine rich protein)
- FOXO3 (forkhead box O3)
- ZNF638 (zinc finger protein 638)
- RPTOR (regulatory associated protein of MTOR complex 1)
- ATP2C1 (ATPase secretory pathway Ca2+ transporting 1)
- LIMCH1 (LIM and calponin homology domains 1)
- HNRNPC (heterogeneous nuclear ribonucleoprotein C)
- ATP11A (ATPase phospholipid transporting 11A)
- FOXJ3 (forkhead box J3)
- PLEKHA5 (pleckstrin homology domain containing A5)
- RASSF8 (Ras association domain family member 8)
- DLG1 (discs large MAGUK scaffold protein 1)
- ADM (adrenomedullin)
- PAN3 (poly(A) specific ribonuclease subunit PAN3)
- TBC1D5 (TBC1 domain family member 5)
- DNAJC1 (DnaJ heat shock protein family (Hsp40) member C1)
- MYH9 (myosin heavy chain 9)
- FUT8 (fucosyltransferase 8)
- NALF1 (NALCN channel auxiliary factor 1)
- VMP1 (vacuole membrane protein 1)
- KIAA1217 (KIAA1217)
- ERC1 (ELKS/RAB6-interacting/CAST family member 1)
- ZFAND3 (zinc finger AN1-type containing 3)
- MGAT5 (alpha-1,6-mannosylglycoprotein 6-beta-N-acetylglucosaminyltransferase)
- LOC112694756 (uncharaterized LOC112694756)
- ARID1B (AT-rich interaction domain 1B)
- ZNF292 (zinc finger protein 292)
- CHD1 (chromodomain helicase DNA binding protein 1)
- PTGES2 (prostaglandin E synthase 2)
- ARFGEF2 (ARF guanine nucleotide exchange factor 2)
- SREK1 (splicing regulatory glutamic acid and lysine rich protein 1)
- PPFIBP1 (PPFIB scaffold protein 1)
- SPAG9 (sperm associated antigen 9)
- ETS1 (ETS proto-oncogene 1, transcription factor)
- ENO1 (enolase 1)
- WDFY2 (WD repeat and FYVE domain containing 2)
- SMAD3 (SMAD family member 3)
- HELZ (helicase with zinc finger)
- RUNX1 (RUNX family transcription factor 1)
- SLC2A13 (solute carrier family 2 member 13)
- ADGRL2 (adhesion G protein-coupled receptor L2)
- NKD1 (NKD inhibitor of Wnt signaling pathway 1)
- EFNA5 (ephrin A5)
- CNOT2 (CCR4-NOT transcription complex subunit 2)
- COPA (coat protein complex I subunit alpha)
- SLC5A3 (solute carrier family 5 member 3)
- MMAB (metabolism of cobalamin associated B)
- TAF15 (TATA-box binding protein associated factor 15)
- ERRFI1 (ERBB receptor feedback inhibitor 1)
- GOLGA4 (golgin A4)
- PTPRG (protein tyrosine phosphatase receptor type G)
- AHR (aryl hydrocarbon receptor)
- TENM3 (teneurin transmembrane protein 3)
- RPS27A (ribosomal protein S27a)

Decreased expression (100):
- GAPDH (glyceraldehyde-3-phosphate dehydrogenase)
- VIM (vimentin)
- HSPA5 (heat shock protein family A (Hsp70) member 5)
- PKM (pyruvate kinase M1/2)
- ASPH (aspartate beta-hydroxylase)
- TMSB10 (thymosin beta 10)
- LRRFIP1 (LRR binding FLII interacting protein 1)
- FTH1 (ferritin heavy chain 1)
- IGFBP3 (insulin like growth factor binding protein 3)
- AKAP12 (A-kinase anchoring protein 12)
- AGAP1 (ArfGAP with GTPase domain, ankyrin repeat and PH domain 1)
- AHNAK (AHNAK nucleoprotein)
- TPT1 (tumor protein, translationally-controlled 1)
- PTMA (prothymosin alpha)
- RPL11 (ribosomal protein L11)
- TANC2 (tetratricopeptide repeat, ankyrin repeat and coiled-coil containing 2)
- PDE4D (phosphodiesterase 4D)
- STC1 (stanniocalcin 1)
- CCNI (cyclin I)
- TXNRD1 (thioredoxin reductase 1)
- INTS6 (integrator complex subunit 6)
- S100A9 (S100 calcium binding protein A9)
- MAP4 (microtubule associated protein 4)
- LDHA (lactate dehydrogenase A)
- NAV1 (neuron navigator 1)
- PRELID2 (PRELI domain containing 2)
- HIVEP3 (HIVEP zinc finger 3)
- TAOK3 (TAO kinase 3)
- LOXL2 (lysyl oxidase like 2)
- OSMR (oncostatin M receptor)
- PPP2R5E (protein phosphatase 2 regulatory subunit B'epsilon)
- UBC (ubiquitin C)
- TFPI2 (tissue factor pathway inhibitor 2)
- GBE1 (1,4-alpha-glucan branching enzyme 1)
- NAP1L1 (nucleosome assembly protein 1 like 1)
- RPL37A (ribosomal protein L37a)
- HSP90AA1 (heat shock protein 90 alpha family class A member 1)
- ERCC6L2 (ERCC excision repair 6 like 2)
- B2M (beta-2-microglobulin)
- SPTBN1 (spectrin beta, non-erythrocytic 1)
- HMGA2 (high mobility group AT-hook 2)
- BRIP1 (BRCA1 interacting DNA helicase 1)
- NPAS2 (neuronal PAS domain protein 2)
- ERC2 (ELKS/RAB6-interacting/CAST family member 2)
- EIF4G3 (eukaryotic translation initiation factor 4 gamma 3)
- MYO1E (myosin IE)
- POTEF (POTE ankyrin domain family member F)
- CDH13 (cadherin 13)
- SP100 (SP100 nuclear body protein)
- MDM2 (MDM2 proto-oncogene)
- NHS (NHS actin remodeling regulator)
- CD55 (CD55 molecule (Cromer blood group))
- TMTC2 (transmembrane O-mannosyltransferase targeting cadherins 2)
- CNKSR3 (CNKSR family member 3)
- BIRC6 (baculoviral IAP repeat containing 6)
- RPS8 (ribosomal protein S8)
- MX2 (MX dynamin like GTPase 2)
- HSP90B1 (heat shock protein 90 beta family member 1)
- AUTS2 (activator of transcription and developmental regulator AUTS2)
- NR3C1 (nuclear receptor subfamily 3 group C member 1)
- SND1 (staphylococcal nuclease and tudor domain containing 1)
- SETD5 (SET domain containing 5)
- CDCP1 (CUB domain containing protein 1)
- TNKS (tankyrase)
- MBD5 (methyl-CpG binding domain protein 5)
- HLA-B (major histocompatibility complex, class I, B)
- NF1 (neurofibromin 1)
- MAP1B (microtubule associated protein 1B)
- COL5A2 (collagen type V alpha 2 chain)
- MT2A (metallothionein 2A)
- MCL1 (MCL1 apoptosis regulator, BCL2 family member)
- CARD16 (caspase recruitment domain family member 16)
- FOXP1 (forkhead box P1)
- GSK3B (glycogen synthase kinase 3 beta)
- SNX14 (sorting nexin 14)
- RPL26 (ribosomal protein L26)
- TIMP2 (TIMP metallopeptidase inhibitor 2)
- ITSN2 (intersectin 2)
- SCFD1 (sec1 family domain containing 1)
- PDIA3 (protein disulfide isomerase family A member 3)
- VEGFA (vascular endothelial growth factor A)
- TOR1AIP2 (torsin 1A interacting protein 2)
- VCL (vinculin)
- RPL19 (ribosomal protein L19)
- BMPR2 (bone morphogenetic protein receptor type 2)
- CANX (calnexin)
- ERO1A (endoplasmic reticulum oxidoreductase 1 alpha)
- ATF6 (activating transcription factor 6)
- FN1 (fibronectin 1)
- PDE10A (phosphodiesterase 10A)
- EXOC6B (exocyst complex component 6B)
- PPP1R12A (protein phosphatase 1 regulatory subunit 12A)
- LPP (LIM domain containing preferred translocation partner in lipoma)
- FBXL7 (F-box and leucine rich repeat protein 7)
- ATP2B1 (ATPase plasma membrane Ca2+ transporting 1)
- RPS17 (ribosomal protein S17)
- KCTD9 (potassium channel tetramerization domain containing 9)
- BRD4 (bromodomain containing 4)
- LRBA (LPS responsive beige-like anchor protein)
- SEC62 (SEC62 preprotein translocation factor)

Set: Abiraterone acetate_NCI-H596
Abiraterone acetate perturbation in NCI-H596 cell line (Tahoe Therapeutics)
